Set: BRD-K90361987
Species: Homo sapiens
Database: Harmonizome dataset LINCS L1000 CMAP Chemical Perturbation Consensus Signatures
Set type: small molecule perturbation
Association: gene-small molecule associations by differential expression of gene following small molecule perturbation
Measurement: gene expression by L1000 assay

Increased expression (62):
- NFKBIB (NFKB inhibitor beta)
- TAP1 (transporter 1, ATP binding cassette subfamily B member)
- GLI2 (GLI family zinc finger 2)
- HLA-G (major histocompatibility complex, class I, G)
- KRT3 (keratin 3)
- RAD51AP1 (RAD51 associated protein 1)
- NUDT1 (nudix hydrolase 1)
- BTBD3 (BTB domain containing 3)
- CTSL (cathepsin L)
- DONSON (DNA replication fork stabilization factor DONSON)
- KLF4 (KLF transcription factor 4)
- CD180 (CD180 molecule)
- CBR3 (carbonyl reductase 3)
- ALDOC (aldolase, fructose-bisphosphate C)
- CLIP3 (CAP-Gly domain containing linker protein 3)
- LAMA2 (laminin subunit alpha 2)
- SGK1 (serum/glucocorticoid regulated kinase 1)
- PSMB8 (proteasome 20S subunit beta 8)
- ACYP1 (acylphosphatase 1)
- KIF11 (kinesin family member 11)
- RASL10A (RAS like family 10 member A)
- H3-3B (H3.3 histone B)
- HLA-C (major histocompatibility complex, class I, C)
- NEMP1 (nuclear envelope integral membrane protein 1)
- TUBA1B (tubulin alpha 1b)
- PADI3 (peptidyl arginine deiminase 3)
- ZNF556 (zinc finger protein 556)
- KRI1 (KRI1 homolog)
- RECQL (RecQ like helicase)
- RPS14 (ribosomal protein S14)
- RPL28 (ribosomal protein L28)
- HLA-F (major histocompatibility complex, class I, F)
- MNAT1 (MNAT1 component of CDK activating kinase)
- EPB41L2 (erythrocyte membrane protein band 4.1 like 2)
- SOX15 (SRY-box transcription factor 15)
- AEN (apoptosis enhancing nuclease)
- PSCA (prostate stem cell antigen)
- CDC34 (cell division cycle 34, ubiquitin conjugating enzyme)
- COMMD4 (COMM domain containing 4)
- MAP1LC3C (microtubule associated protein 1 light chain 3 gamma)
- BCAS1 (brain enriched myelin associated protein 1)
- ABCA7 (ATP binding cassette subfamily A member 7)
- ANKRD53 (ankyrin repeat domain 53)
- CEP55 (centrosomal protein 55)
- DDB2 (damage specific DNA binding protein 2)
- TMSB10 (thymosin beta 10)
- ZNF12 (zinc finger protein 12)
- AKR1C1 (aldo-keto reductase family 1 member C1)
- RASIP1 (Ras interacting protein 1)
- IRF9 (interferon regulatory factor 9)
- GAPDH (glyceraldehyde-3-phosphate dehydrogenase)
- OR10H1 (olfactory receptor family 10 subfamily H member 1)
- FSD1 (fibronectin type III and SPRY domain containing 1)
- IL12A (interleukin 12A)
- POLQ (DNA polymerase theta)
- PSMC3IP (PSMC3 interacting protein)
- P2RY14 (purinergic receptor P2Y14)
- ZDHHC6 (zDHHC palmitoyltransferase 6)
- ZXDB (zinc finger X-linked duplicated B)
- HLA-B (major histocompatibility complex, class I, B)
- WDHD1 (WD repeat and HMG-box DNA binding protein 1)
- SEMA6B (semaphorin 6B)

Decreased expression (67):
MAP2K5, CNTNAP2, ST7, DENND1A, CLEC5A, PRKDC, STX17, DLD, CHRNA3, PAPPA2, EIF3H, PHOX2B, CDC20, ITGAM, NARS2, TNIK, BCL2, MDH2, CD28, IBTK, THSD7A, FAM163A, EFNA5, ATXN8OS, RCL1,
ST3GAL6, USP3, SLC29A2, ACAT2, FHIT, C8orf33, DNAI4, CHCHD3, THEMIS2, ITGB2, H1-6, PRKCA, CTNNA2, FAM110B, GNAO1, BACE1, NKAPD1, ACVR2B-AS1, ERI3, SLC17A4, DHCR7, SLC2A5, ZFAND1, ATAT1, BRD3,
SPIN2A, MNDA, ATP9B, GAL, CTNNA3, RBM28, COMMD9, OLA1, PIK3C2G, CYBB, SIGLEC7, CEBPD, STYXL1, DBH, CDC42BPA, CHN1, GPC4
